Linsitinib
Homo sapiens, Enrichr library LINCS L1000 Chem Pert Consensus Sigs

Set type: genes differentially expressed after treatment with a drug or compound
Resource: https://maayanlab.cloud/sigcom-lincs/#/Download

Up-regulated or higher (248):
ABCA1, ABCC1, ABCC3, ADO, AHR, AKR1B1, AKR1C3, ALDH1A1, ALDH1A3, ALDH5A1, AMIGO2, AMOTL2, ANXA4, APEX1, APOD, APPBP2, AREG, ARMCX1, ARMCX2, ASPH, ATP8A1, ATP9A, ATXN1, BASP1, BEX4,
BRD3, CALCOCO1, CAMK2N1, CCN2, CCNB2, CCNG1, CCNG2, CD200, CD9, CDKN1B, CEACAM6, CEMIP, CEP68, CREBL2, CRISP3, CRYBG1, CSGALNACT1, CST1, CTNND1, CXCL12, CYP1B1, CYTH1, DEK, DHRS3, DKK3,
DNMBP, DUSP4, DUSP6, ECM1, EFEMP1, EFNA1, EGR2, EGR3, EIF1AY, EIF4B, ELK3, EPS8, ERBB3, EREG, ERG, FBLN1, FHOD3, FOSL1, FOXO4, FUCA1, FXYD3, FYCO1, GALC, GALNT7, GBP2,
GCC2, GNG11, GPNMB, GPR137B, GPSM2, GPX1, GPX3, GPX4, HBP1, HERC2, HES1, HGSNAT, HNMT, HSD17B11, IER3, IFI16, IFITM1, IFITM2, IGBP1, IGF1R, IGFBP4, IL4R, IMPDH2, IRF2, IRS1,
IRS2, ITGB5, JAG1, JAK1, JARID2, KCNJ2, KCTD3, KDM3A, KDM5D, KLHDC2, KRT18, KYNU, LBH, LETMD1, LGALS3, LGALS3BP, LPAR6, LPXN, LTA4H, LXN, LY96, MAFF, MARCKSL1, MAT2B, MDK,
MET, MGLL, MGP, MLPH, MMP7, MN1, MYB, MYC, MYLIP, MYO5C, NAV2, NETO2, NID2, NKG7, NOP53, NQO1, NRP1, NT5E, OPN3, ORAI3, OXA1L, PAN2, PBX1, PCMTD2, PDE4B,
PDGFD, PDK4, PFKP, PHLDA1, PIK3IP1, PKD2, PLA1A, PLAT, PLEKHA5, PLIN2, PLPP3, POLD4, PPP1R3C, PROM1, PTPRE, PYGB, QPCT, QSOX1, RAB13, RAB38, RAB5B, RASA1, RASSF2, RBPMS, RERE,
RIN2, RNASET2, RNF128, RNF144A, RPS4Y1, RPS6KA2, RSBN1, SAMD4A, SEMA4C, SERPINB6, SFRP1, SGK1, SH3BGRL, SH3BP4, SLC23A2, SLC25A6, SLC27A3, SMAD3, SMARCA2, SMS, SORBS2, SPATA20, SPOCK1, SPRED2, SPRY1,
SPRY2, SSH1, STAT6, STC1, STON1, SVIL, SYNJ2, TACSTD2, TBC1D2B, TBC1D4, TCN1, TFPI, TFPI2, TGIF1, TGM2, TIPARP, TM4SF1, TMEM243, TMX4, TNFRSF11B, TNFSF10, TNIP1, TNS1, TNS3, TOX3,
TPM2, TRAF5, TRIB2, TRIM22, TSPAN4, TSPYL5, TST, VEGFC, VGLL4, VPS13C, VWF, WASHC4, WDR45, WEE1, WWTR1, YPEL5, ZBED1, ZCCHC14, ZFP36L1, ZHX2, ZMIZ1, ZNF217, ZNF395

Down-regulated or lower (241):
ABCA3, ABHD5, ACAA1, ACLY, ACOT7, ACSL3, AGT, ALDOB, ALDOC, ANGPT1, ANKHD1, APLP1, APOA1, APOB, APOC3, ASNS, ASS1, ATF3, ATP5IF1, BCAT1, BRD2, BRD4, BRMS1, BTG3, BUD23,
CA2, CALML4, CAPN1, CASP7, CCDC86, CDC6, CEBPG, CENPX, CFAP298, CHAC1, CHEK2, CHI3L1, CHKA, CHL1, CHORDC1, CKS2, CLIC5, CLU, COL3A1, COL5A2, COL6A2, CPVL, CRYAB, CSTA, CTH,
CX3CR1, CYP3A4, CYP3A7, CYP51A1, DDIT3, DDIT4, DDX39A, DEFB1, DHCR24, DHCR7, DNAJA1, DNAJB1, DNAJC1, DNAJC7, EAF2, EDNRB, EIF2S3, EIF4EBP1, EIF4G1, EMP3, FABP1, FABP7, FADS2, FASN, FCGR3B,
FDPS, FKBP5, FPR1, GAL, GATAD2A, GBA3, GJA1, GNAS, GOLT1B, GOT1, GPC3, GPM6B, GRIA2, HAL, HERPUD1, HIBCH, HIGD1A, HMGCS1, HMOX1, HOXC10, HSP90AA1, HSPA1A, HSPA4L, HSPA5, HSPA6,
HSPA9, HSPD1, HSPH1, IDE, IDH3A, IDI1, IFI30, IFRD1, INSIG1, IRAK1, JMJD6, KDELR3, KLC2, KLK7, KRT16, L1CAM, LAGE3, LGALSL, LMO4, LPL, LRRC59, LRRFIP1, LSS, LTF, LUM,
MAGEA1, MAGEA12, MAGEA3, MAGEA6, MAP7, MCUR1, METRN, MIS18A, MNDA, MSMO1, MSX1, MTHFD2, MTTP, MXD1, NAPG, NAT1, NCF2, NEFM, NELL2, NOLC1, NSDHL, NUDC, NUP155, NUTF2, ODC1,
ORM1, PBK, PCDH17, PCDH9, PCK1, PDXK, PELI1, PHGDH, PI3, PLA2G2A, PLK1, PMAIP1, PMP2, PNO1, POSTN, PPBP, PRPF19, PRPH, PSAT1, PSMA7, PSMC2, PSMD12, PSMG1, PTBP3, PTP4A3,
PYCR1, RBM34, RBM6, RBP4, RCAN1, RGS2, RGS4, S100A2, S100A8, S100A9, SAC3D1, SCD, SCG2, SCGN, SCRG1, SDC2, SDF2L1, SEC13, SERPINA1, SERPINA6, SERPINH1, SGCB, SH3BGR, SI, SKP2,
SLC1A3, SLC26A3, SLC2A5, SLC31A1, SLC3A2, SLPI, SORD, SPINK1, SPON1, SQLE, SRPRB, SSX1, STIP1, STUB1, SUPV3L1, TBCE, TDO2, TF, TFG, TFRC, TIMM17A, TMEM100, TMEM45A, TNNT1, TPD52,
TPH1, TRAPPC3, TSC22D3, TUBB2A, TUBG1, TWIST1, TXNL4A, U2AF1, UBE2S, UCHL3, UGT2B17, UGT2B28, UGT2B4, VBP1, XPOT, ZC3HAV1
